Organism: Homo sapiens
Source: Harmonizome dataset CMAP Signatures of Differentially Expressed Genes for Small Molecules
Set type: small molecule perturbation
Association: gene-small molecule associations by differential expression of gene following small molecule perturbation
Measurement: gene expression by microarray

Increased expression (98):
BMP3, EVA1B, PRKACG, POU4F1, SHANK2, PIGQ, CLCN7, TBXT, GLRA1, BFSP2, LTK, DNPH1, SNX13, MAL, TTC39A, LAMC2, MADCAM1, MARK2, SPRY1, TRIM29, SOX2, ST6GAL1, BTC, MSI1, SPTBN1,
CYBB, PFKFB2, MAP2K7, CD83, LIN7B, MRPS12, LOC79999, SEMA7A, CRLF1, HEPH, DDX3X, KLF13, CROCC, TTLL4, ELAPOR1, FGA, GHRHR, PDE3B, RORA, PHYHIP, ENTPD3, CDH10, GM2A, ZNF747, KCNAB1,
MBD3, FABP3, MSX2, ERCC2, HFE, PPARA, ADD2, PLA2G2A, PCDH17, C11orf21, ICOSLG, PPFIBP2, GPM6A, EIF4G2, ELAC2, PIDD1, TAP2, MED16, CDC14B, MC2R, SMARCD3, IRF4, FXYD2, SULT1B1, LEPR,
PLCB3, SIM2, LINC00216, B3GNT4, KCNV2, PRELID3A, CLMN, BCAN, SCN10A, HAAO, MYO7A, BHLHE40, ZFHX4, ADAM23, SBNO1, TM4SF4, CYP3A7, FFAR2, SOD3, TJAP1, CALB1, PKNOX2, NUDT18

Decreased expression (97):
SAYSD1, TMA16, DYNC2I1, GUCY1B2, GMEB1, SLIT2, RSPH14, RALGPS2, CNNM1, MUL1, IFI27, SLC16A10, PLXNA3, CEP85, ZNF205, OR7E156P, GCNT2, PER3, LZTR1, ACTL8, SETD1A, MCOLN1, DHRS3, TPST2, ZNF778,
CYP4F11, EIF5A2, VPS39, SCPEP1, BBC3, ATG16L1, MYOZ3, CNPPD1, ARHGAP11A, GTF3C5, BST2, TMEM242, KRT15, CSGALNACT2, KLF7, SIRAL2, ELOA2, GJA9, NAA80, CIDEC, POM121, ZNF804A, SERPINA5, ZNF248, INF2,
UBE2O, SCAI, MAP3K6, SIRT6, MXD3, GPBP1L1, C19orf73, VEGFC, PDK1, KIZ, STARD13, APOLD1, SSR3, DGAT1, KYAT1, KAT2A, RIN2, INO80D, BRINP2, SMIM14, TTC33, YJU2, IFT70A, ATP7A, LAMP3,
RAPGEFL1, INKA2, S100A4, CBL, DNAJC28, IRF2BP1, TRPV6, LRFN4, IGSF1, GRTP1, RASAL1, SLC35C1, MATK, DZANK1, CFAP44, CLSPN, ZFHX3, AKR1B10, POLR1HASP, EPB41L5, PCDHA6, CINP

Gene set: esculin-5411
